Organism: Homo sapiens
Source: Harmonizome dataset Tahoe Therapeutics Tahoe 100M Perturbation Atlas
Set type: drug perturbation
Association: gene-drug perturbation associations by differential expression of gene following drug perturbation
Measurement: gene expression by RNA-seq

Increased expression (100):
TRIO COL6A3 ATP13A3 MYH9 IGFBP3 SPOCK1 ELL2 HSPA5 TFG ERRFI1 SLC5A3 SPAG9 RASA2 P4HA2 UBR5 TMSB4X ANKRD11 EEF2 KDM3A PDE10A ZNF292 KCNMA1 DYRK1A APP RLF
FMNL2 PTK2 NPM1 KMT2C B2M JARID2 CADM1 CALR HIVEP2 COL5A1 MRTFA RBM39 CANX PPP1R15A SUCO HSP90AB1 RAB1A TPM4 TNKS OGA HIP1 GNAI3 ZFAND3 PPP2R2A RABGEF1
TRA2A SDC4 COPA YWHAQ IQGAP1 ERO1A COL7A1 CAVIN1 CAMTA1 FXR1 EXT1 ARRDC3 MARCHF6 FOXJ3 DENND5A PJA2 CCNY TNFRSF10B USP3 ACSL3 CTNNA1 RYBP QKI CTNND1 CD109
SMAD3 RHEB RICTOR TOP2B HELZ ANXA1 BHLHE40 RERE EIF4A2 MACF1 ANKRD10 COL4A1 HOOK2 GOLGA4 SDC2 ADAM17 MED13L TMEM39A PTPRJ KLF7 EIF3H RYK CDC73 RPL14 MICAL2

Decreased expression (100):
- GAPDH (glyceraldehyde-3-phosphate dehydrogenase)
- FN1 (fibronectin 1)
- VIM (vimentin)
- SPARC (secreted protein acidic and cysteine rich)
- MT2A (metallothionein 2A)
- CD44 (CD44 molecule (IN blood group))
- CXCL8 (C-X-C motif chemokine ligand 8)
- TMSB10 (thymosin beta 10)
- FTH1 (ferritin heavy chain 1)
- LGALS1 (galectin 1)
- RPL35A (ribosomal protein L35a)
- HSP90AA1 (heat shock protein 90 alpha family class A member 1)
- CYB5R3 (cytochrome b5 reductase 3)
- FTL (ferritin light chain)
- COL1A1 (collagen type I alpha 1 chain)
- NDRG1 (N-myc downstream regulated 1)
- MAP1B (microtubule associated protein 1B)
- ALCAM (activated leukocyte cell adhesion molecule)
- P4HB (prolyl 4-hydroxylase subunit beta)
- ZBTB20 (zinc finger and BTB domain containing 20)
- PABPC1 (poly(A) binding protein cytoplasmic 1)
- HMGA1 (high mobility group AT-hook 1)
- PFN1 (profilin 1)
- POTEF (POTE ankyrin domain family member F)
- PDIA3 (protein disulfide isomerase family A member 3)
- RPS6 (ribosomal protein S6)
- RBMS3 (RNA binding motif single stranded interacting protein 3)
- DCBLD2 (discoidin, CUB and LCCL domain containing 2)
- HLA-A (major histocompatibility complex, class I, A)
- HLA-B (major histocompatibility complex, class I, B)
- RPS8 (ribosomal protein S8)
- MARCKS (myristoylated alanine rich protein kinase C substrate)
- RPLP0 (ribosomal protein lateral stalk subunit P0)
- SERPINE1 (serpin family E member 1)
- NRP1 (neuropilin 1)
- PHLDA1 (pleckstrin homology like domain family A member 1)
- IL6 (interleukin 6)
- HMGA2 (high mobility group AT-hook 2)
- IFITM3 (interferon induced transmembrane protein 3)
- RPL28 (ribosomal protein L28)
- SLC39A14 (solute carrier family 39 member 14)
- RPLP1 (ribosomal protein lateral stalk subunit P1)
- RPL11 (ribosomal protein L11)
- S100A10 (S100 calcium binding protein A10)
- UQCRB (ubiquinol-cytochrome c reductase binding protein)
- POSTN (periostin)
- TGFBI (transforming growth factor beta induced)
- S100A9 (S100 calcium binding protein A9)
- TIMP3 (TIMP metallopeptidase inhibitor 3)
- RACK1 (receptor for activated C kinase 1)
- DPYD (dihydropyrimidine dehydrogenase)
- TIMP1 (TIMP metallopeptidase inhibitor 1)
- VPS13B (vacuolar protein sorting 13 homolog B)
- RPS19 (ribosomal protein S19)
- GBE1 (1,4-alpha-glucan branching enzyme 1)
- SH3BGRL3 (SH3 domain binding glutamate rich protein like 3)
- STC1 (stanniocalcin 1)
- ACTG1 (actin gamma 1)
- UBC (ubiquitin C)
- RPL30 (ribosomal protein L30)
- EIF2AK2 (eukaryotic translation initiation factor 2 alpha kinase 2)
- EGR1 (early growth response 1)
- TAPBP (TAP binding protein)
- ASPH (aspartate beta-hydroxylase)
- RPL8 (ribosomal protein L8)
- RPL23 (ribosomal protein L23)
- LOC112694756 (uncharaterized LOC112694756)
- NUCKS1 (nuclear casein kinase and cyclin dependent kinase substrate 1)
- SAMD9 (sterile alpha motif domain containing 9)
- EIF1 (eukaryotic translation initiation factor 1)
- MX2 (MX dynamin like GTPase 2)
- RPS11 (ribosomal protein S11)
- IFI6 (interferon alpha inducible protein 6)
- TRPS1 (transcriptional repressor GATA binding 1)
- EDIL3 (EGF like and discoidin domains 3)
- RPS14 (ribosomal protein S14)
- CAV1 (caveolin 1)
- RPL19 (ribosomal protein L19)
- RPS12 (ribosomal protein S12)
- NKAIN3 (sodium/potassium transporting ATPase interacting 3)
- RPS25 (ribosomal protein S25)
- IL6ST (interleukin 6 cytokine family signal transducer)
- MYADM (myeloid associated differentiation marker)
- SLC38A2 (solute carrier family 38 member 2)
- RPS20 (ribosomal protein S20)
- TPI1 (triosephosphate isomerase 1)
- PERP (p53 apoptosis effector related to PMP22)
- ISG15 (ISG15 ubiquitin like modifier)
- PSMA7 (proteasome 20S subunit alpha 7)
- BSG (basigin (Ok blood group))
- ATL1 (atlastin GTPase 1)
- LY6E (lymphocyte antigen 6 family member E)
- CALM1 (calmodulin 1)
- SLC4A7 (solute carrier family 4 member 7)
- TAGLN2 (transgelin 2)
- RPL9 (ribosomal protein L9)
- RPLP2 (ribosomal protein lateral stalk subunit P2)
- RPS5 (ribosomal protein S5)
- TUBB (tubulin beta class I)
- COL1A2 (collagen type I alpha 2 chain)

Gene list: Indacaterol (maleate)_HS-578T
Indacaterol (maleate) perturbation in HS-578T cell line (Tahoe Therapeutics)
